CPC011 VCAP 6H-trichostatin a-10.0
Homo sapiens, Enrichr library LINCS L1000 Chem Pert

Set type: genes differentially expressed after treatment with a drug or compound
Resource: https://clue.io/

Up-regulated or higher (129):
PPIL2, CCND2, CEP85, NOTCH1, ARL4C, DICER1, CAPN10, ANXA11, ATXN2L, CASQ2, EIF2D, BAP1, JMJD7, NREP, NOX5, BMP15, FOXC2, ARHGAP19, BSPRY, CDK10, DNASE1L3, YIPF1, CA12, PWP1, CYSLTR2,
APIP, MELK, IGFBP1, CDO1, TMEM97, CORO1A, HNF4G, ACRV1, C1QA, A4GALT, EXOG, SPAG7, B9D2, STUM, ISOC1, CCNA1, CACYBP, ANKRA2, ALAD, MTERF3, ATP2A3, P4HTM, BABAM2, ITPR1, COL18A1,
ABCA6, SORBS3, AHCYL2, CHRDL1, DCLK1, TCF12, DUSP1, HSPH1, CTSB, CXCL3, ESYT1, CUL4B, TEDC2, NR2F6, C9orf40, PTPN21, CFAP68, BBIP1, CALCRL, AVP, ALMS1, NRG1, DPT, DNMT3L, EPCAM,
GHR, ITGB3, GADD45A, PRKCI, EPB41L1, CD44, ASIC2, TJP1, TEX41, ARHGAP28, PACC1, PRKCQ, C1QB, APOE, ARSD, BEST2, NAXD, MAP3K4, DSG2, ARF3, ZNF586, NNT, CCDC144A, PLS1, ALOX5AP,
TANC2, GRIK1, AURKA, TRIB3, ALAS1, PTPRC, CEP170, CXCL11, ATP1A1, ADH5, EPS8L1, BZW1, LAP3, C1orf35, CALU, ABCA5, PTPN22, COPS7B, CHMP6, ALDOB, RADX, DAG1, ARHGAP22, GULP1, GOLGA1,
ATP6V0E1, AKR1C2, ATAD2, CEP72

Down-regulated or lower (81):
ACTR5, ACVR1, ADGRE3, AGK, AKT1, ANXA2P3, AOX1, APAF1, ARAP2, ARHGAP44, ARID5B, ASGR1, ATP2A3, ATP6V0C, BAD, BBIP1, BIRC3, BLK, BRAP, BRD3OS, BRD4, BTC, CADM4, CASP3, CCDC25,
CCNC, CCNH, CDKN2D, CDV3, CHD3, CHML, CROCC, CROCCP3, CTNND1, CYP2A7P1, DAXX, DEGS1, DFFA, DHRS2, DKK3, DMAC2L, DNAJC4, DSP, ELK4, ERG28, ESS2, FBXO11, GAA, GAPDH, GPR161,
HILPDA, HLA-DMA, HRC, HRH3, IFNA2, INF2, LINC01565, LSR, MAPKAPK2, METRN, MYL9, NUP210, NUS1P3, OXA1L, OXCT1, PAFAH1B1, PDE4DIP, RBM48, RECK, SHB, SLF2, SMNDC1, SPTAN1, STAT5B, TRAPPC6A,
TRMT5, TRPV6, TUBB6, UBE2L6, VPS72, YRDC
